Organism: Homo sapiens
Source: BioGRID ORCS
Library: GECKO v2 (CRISPRn, knockout, Cas9)
Format: Pool, positive selection
Genes scored: 20620
Analysis: STARS
Hit criterion: Score.3 (FDR) < 0.1
Study: Krall EB (2017), PMID 28145866

Hits (14):
- TAF5L (TATA-box binding protein associated factor 5 like): STARS Score 12.6
- USP22 (ubiquitin specific peptidase 22): STARS Score 11.3
- TADA2B (transcriptional adaptor 2B): STARS Score 9.64
- TADA1 (transcriptional adaptor 1): STARS Score 9.23
- PRAG1 (PEAK1 related, kinase-activating pseudokinase 1): STARS Score 9.2
- NF1 (neurofibromin 1): STARS Score 8.64
- KEAP1 (kelch like ECH associated protein 1): STARS Score 8.52
- ATP10A (ATPase phospholipid transporting 10A (putative)): STARS Score 6.76
- SGF29 (SAGA complex associated factor 29): STARS Score 5.87
- ATXN7 (ataxin 7): STARS Score 5.23
- TAF6L (TATA-box binding protein associated factor 6 like): STARS Score 5.17
- SPRED1 (sprouty related EVH1 domain containing 1): STARS Score 5
- TSC2 (TSC complex subunit 2): STARS Score 4.96
- CEBPB (CCAAT enhancer binding protein beta): STARS Score 4.96

Screen: Increased drug resistance in HCC364, Vemurafenib 6.25 µM
Phenotypic readout: cell proliferation
Cells: HCC364 (Lung Cancer Cell Line)
Setup: Drug Exposure, 21 Days, Vemurafenib 6.25 µM
Phenotype: response to chemicals
